Canagliflozin (hemihydrate)_SNU-1
Homo sapiens, Harmonizome dataset Tahoe Therapeutics Tahoe 100M Perturbation Atlas

Canagliflozin (hemihydrate) perturbation in SNU-1 cell line (Tahoe Therapeutics)

Set type: drug perturbation
Association: gene-drug perturbation associations by differential expression of gene following drug perturbation
Measurement: gene expression by RNA-seq

Increased expression (100):
- SCD (stearoyl-CoA desaturase)
- NFAT5 (nuclear factor of activated T cells 5)
- EEF2 (eukaryotic translation elongation factor 2)
- SERPINB1 (serpin family B member 1)
- S100A6 (S100 calcium binding protein A6)
- HSP90AB1 (heat shock protein 90 alpha family class B member 1)
- IMMP2L (inner mitochondrial membrane peptidase subunit 2)
- TXNRD1 (thioredoxin reductase 1)
- HSPD1 (heat shock protein family D (Hsp60) member 1)
- MINDY2 (MINDY lysine 48 deubiquitinase 2)
- PYGB (glycogen phosphorylase B)
- ADAM10 (ADAM metallopeptidase domain 10)
- ZBTB20 (zinc finger and BTB domain containing 20)
- LDHA (lactate dehydrogenase A)
- ANK2 (ankyrin 2)
- PABPC1 (poly(A) binding protein cytoplasmic 1)
- TBC1D5 (TBC1 domain family member 5)
- TMSB4X (thymosin beta 4 X-linked)
- SMYD3 (SET and MYND domain containing 3)
- GAPDH (glyceraldehyde-3-phosphate dehydrogenase)
- VCL (vinculin)
- HDAC9 (histone deacetylase 9)
- EGFR (epidermal growth factor receptor)
- TXNIP (thioredoxin interacting protein)
- RTN4 (reticulon 4)
- VMP1 (vacuole membrane protein 1)
- OSMR (oncostatin M receptor)
- SQSTM1 (sequestosome 1)
- TRERF1 (transcriptional regulating factor 1)
- STAT1 (signal transducer and activator of transcription 1)
- RPLP0 (ribosomal protein lateral stalk subunit P0)
- ADAM9 (ADAM metallopeptidase domain 9)
- GOLGA4 (golgin A4)
- EFNA5 (ephrin A5)
- ENOX1 (ecto-NOX disulfide-thiol exchanger 1)
- ERO1A (endoplasmic reticulum oxidoreductase 1 alpha)
- SPATS2L (spermatogenesis associated serine rich 2 like)
- PTPRG (protein tyrosine phosphatase receptor type G)
- APP (amyloid beta precursor protein)
- ENO1 (enolase 1)
- PHF14 (PHD finger protein 14)
- B2M (beta-2-microglobulin)
- ACACA (acetyl-CoA carboxylase alpha)
- MBD5 (methyl-CpG binding domain protein 5)
- IBTK (inhibitor of Bruton tyrosine kinase)
- RNF145 (ring finger protein 145)
- LRBA (LPS responsive beige-like anchor protein)
- PNISR (PNN interacting serine and arginine rich protein)
- RHBDD1 (rhomboid domain containing 1)
- VPS13B (vacuolar protein sorting 13 homolog B)
- GOLGA2 (golgin A2)
- DOCK3 (dedicator of cytokinesis 3)
- BPTF (bromodomain PHD finger transcription factor)
- EIF2AK2 (eukaryotic translation initiation factor 2 alpha kinase 2)
- METTL15 (methyltransferase 15, mitochondrial 12S rRNA N4-cytidine)
- CITED2 (Cbp/p300 interacting transactivator with ED-rich tail 2)
- TNRC6B (trinucleotide repeat containing adaptor 6B)
- ENOSF1 (enolase superfamily member 1)
- SYNCRIP (synaptotagmin binding cytoplasmic RNA interacting protein)
- OGA (O-GlcNAcase)
- EIF3A (eukaryotic translation initiation factor 3 subunit A)
- SMNDC1 (survival motor neuron domain containing 1)
- HSPA5 (heat shock protein family A (Hsp70) member 5)
- RAD50 (RAD50 double strand break repair protein)
- SCARB2 (scavenger receptor class B member 2)
- AKAP9 (A-kinase anchoring protein 9)
- EIF4G3 (eukaryotic translation initiation factor 4 gamma 3)
- YME1L1 (YME1 like 1 ATPase)
- SPIDR (scaffold protein involved in DNA repair)
- PRPF38B (pre-mRNA processing factor 38B)
- ZFAND3 (zinc finger AN1-type containing 3)
- FHAD1 (forkhead associated phosphopeptide binding domain 1)
- PTEN (phosphatase and tensin homolog)
- PRRC2C (proline rich coiled-coil 2C)
- CDC42BPA (CDC42 binding protein kinase alpha)
- ARL4C (ARF like GTPase 4C)
- CSDE1 (cold shock domain containing E1)
- VGLL4 (vestigial like family member 4)
- CSNK1A1 (casein kinase 1 alpha 1)
- INPP4B (inositol polyphosphate-4-phosphatase type II B)
- KHDRBS1 (KH RNA binding domain containing, signal transduction associated 1)
- ITGAV (integrin subunit alpha V)
- ANKRD12 (ankyrin repeat domain 12)
- RERE (arginine-glutamic acid dipeptide repeats)
- TMEM41B (transmembrane protein 41B)
- PIWIL1 (piwi like RNA-mediated gene silencing 1)
- FBXL17 (F-box and leucine rich repeat protein 17)
- ZMYND8 (zinc finger MYND-type containing 8)
- P4HA1 (prolyl 4-hydroxylase subunit alpha 1)
- SLC7A11 (solute carrier family 7 member 11)
- PTGES3 (prostaglandin E synthase 3)
- CLIP1 (CAP-Gly domain containing linker protein 1)
- SFTPA2 (surfactant protein A2)
- MAP3K8 (mitogen-activated protein kinase kinase kinase 8)
- CUL5 (cullin 5)
- HSP90B1 (heat shock protein 90 beta family member 1)
- NBEAL1 (neurobeachin like 1)
- DARS1 (aspartyl-tRNA synthetase 1)
- IL6ST (interleukin 6 cytokine family signal transducer)
- TNFRSF11B (TNF receptor superfamily member 11b)

Decreased expression (100):
- PTMA (prothymosin alpha)
- NAV2 (neuron navigator 2)
- DIAPH3 (diaphanous related formin 3)
- RBMS3 (RNA binding motif single stranded interacting protein 3)
- BMP10 (bone morphogenetic protein 10)
- AHNAK (AHNAK nucleoprotein)
- SOX6 (SRY-box transcription factor 6)
- MKI67 (marker of proliferation Ki-67)
- CPED1 (cadherin like and PC-esterase domain containing 1)
- GLI2 (GLI family zinc finger 2)
- SMC4 (structural maintenance of chromosomes 4)
- HNRNPA2B1 (heterogeneous nuclear ribonucleoprotein A2/B1)
- SSBP2 (single stranded DNA binding protein 2)
- B3GALT1 (beta-1,3-galactosyltransferase 1)
- ECT2 (epithelial cell transforming 2)
- RFC3 (replication factor C subunit 3)
- CENPF (centromere protein F)
- CAMTA1 (calmodulin binding transcription activator 1)
- DLG1 (discs large MAGUK scaffold protein 1)
- DYRK1A (dual specificity tyrosine phosphorylation regulated kinase 1A)
- CENPE (centromere protein E)
- RAD18 (RAD18 E3 ubiquitin protein ligase)
- TPX2 (TPX2 microtubule nucleation factor)
- CDK5RAP2 (CDK5 regulatory subunit associated protein 2)
- ALDH1A2 (aldehyde dehydrogenase 1 family member A2)
- TOP2A (DNA topoisomerase II alpha)
- ENO2 (enolase 2)
- RPL36 (ribosomal protein L36)
- RPS8 (ribosomal protein S8)
- ZEB1 (zinc finger E-box binding homeobox 1)
- ANLN (anillin, actin binding protein)
- GSE1 (Gse1 coiled-coil protein)
- INTS6 (integrator complex subunit 6)
- SCLT1 (sodium channel and clathrin linker 1)
- NUCKS1 (nuclear casein kinase and cyclin dependent kinase substrate 1)
- ASPM (assembly factor for spindle microtubules)
- BMP2K (BMP2 inducible kinase)
- GLI3 (GLI family zinc finger 3)
- RPL19 (ribosomal protein L19)
- TUBB4B (tubulin beta 4B class IVb)
- MICAL2 (microtubule associated monooxygenase, calponin and LIM domain containing 2)
- CNOT1 (CCR4-NOT transcription complex subunit 1)
- HJURP (Holliday junction recognition protein)
- RAB3GAP1 (RAB3 GTPase activating protein catalytic subunit 1)
- TEAD1 (TEA domain transcription factor 1)
- FER1L6 (fer-1 like family member 6)
- DDX5 (DEAD-box helicase 5)
- ZCCHC7 (zinc finger CCHC-type containing 7)
- AEBP2 (AE binding protein 2)
- PPP6R3 (protein phosphatase 6 regulatory subunit 3)
- EZR (ezrin)
- GBE1 (1,4-alpha-glucan branching enzyme 1)
- CYB5B (cytochrome b5 type B)
- GNB1 (G protein subunit beta 1)
- NSD2 (nuclear receptor binding SET domain protein 2)
- SGMS2 (sphingomyelin synthase 2)
- PKP4 (plakophilin 4)
- PDE7B (phosphodiesterase 7B)
- TANC2 (tetratricopeptide repeat, ankyrin repeat and coiled-coil containing 2)
- RPLP2 (ribosomal protein lateral stalk subunit P2)
- LRPPRC (leucine rich pentatricopeptide repeat containing)
- RPL37A (ribosomal protein L37a)
- RRM2 (ribonucleotide reductase regulatory subunit M2)
- MYO5C (myosin VC)
- PEAK1 (pseudopodium enriched atypical kinase 1)
- POTEF (POTE ankyrin domain family member F)
- FER (FER tyrosine kinase)
- ASCC3 (activating signal cointegrator 1 complex subunit 3)
- NAMPT (nicotinamide phosphoribosyltransferase)
- BUB1B (BUB1 mitotic checkpoint serine/threonine kinase B)
- CCNY (cyclin Y)
- HEG1 (heart development protein with EGF like domains 1)
- UNC13A (unc-13 homolog A)
- PSME4 (proteasome activator subunit 4)
- RCOR1 (REST corepressor 1)
- DENND1A (DENN domain containing 1A)
- RPS13 (ribosomal protein S13)
- UBA6 (ubiquitin like modifier activating enzyme 6)
- CREBBP (CREB binding lysine acetyltransferase)
- HELLS (helicase, lymphoid specific)
- NUSAP1 (nucleolar and spindle associated protein 1)
- TMSB10 (thymosin beta 10)
- RPS3 (ribosomal protein S3)
- CRIM1 (cysteine rich transmembrane BMP regulator 1)
- EZH2 (enhancer of zeste 2 polycomb repressive complex 2 subunit)
- ZSWIM6 (zinc finger SWIM-type containing 6)
- IGF1R (insulin like growth factor 1 receptor)
- HMGB1 (high mobility group box 1)
- LMCD1 (LIM and cysteine rich domains 1)
- SH3TC2 (SH3 domain and tetratricopeptide repeats 2)
- CCDC138 (coiled-coil domain containing 138)
- TUBA1B (tubulin alpha 1b)
- CTBP2 (C-terminal binding protein 2)
- MYOF (myoferlin)
- CEP128 (centrosomal protein 128)
- SACK1D (scaffolding CK1 anchoring protein D)
- NPAS2 (neuronal PAS domain protein 2)
- SRSF6 (serine and arginine rich splicing factor 6)
- FNDC3B (fibronectin type III domain containing 3B)
- H1-4 (H1.4 linker histone, cluster member)
